Diammonium Glycyrrhizinate_LOX-IMVI
Homo sapiens, Harmonizome dataset Tahoe Therapeutics Tahoe 100M Perturbation Atlas

Diammonium Glycyrrhizinate perturbation in LOX-IMVI cell line (Tahoe Therapeutics)

Set type: drug perturbation
Association: gene-drug perturbation associations by differential expression of gene following drug perturbation
Measurement: gene expression by RNA-seq

Increased expression (100):
- RPL23 (ribosomal protein L23)
- DTNA (dystrobrevin alpha)
- RPS3 (ribosomal protein S3)
- RPS12 (ribosomal protein S12)
- TMSB10 (thymosin beta 10)
- EFNA5 (ephrin A5)
- RPS6 (ribosomal protein S6)
- FTL (ferritin light chain)
- RPL37A (ribosomal protein L37a)
- EEF2 (eukaryotic translation elongation factor 2)
- RACK1 (receptor for activated C kinase 1)
- MT2A (metallothionein 2A)
- RPS17 (ribosomal protein S17)
- RPL12 (ribosomal protein L12)
- RPS19 (ribosomal protein S19)
- HSP90AA1 (heat shock protein 90 alpha family class A member 1)
- RPS8 (ribosomal protein S8)
- RPL3 (ribosomal protein L3)
- RPL11 (ribosomal protein L11)
- RPL9 (ribosomal protein L9)
- RPL31 (ribosomal protein L31)
- NDRG1 (N-myc downstream regulated 1)
- EXT1 (exostosin glycosyltransferase 1)
- RPL21 (ribosomal protein L21)
- RPL26 (ribosomal protein L26)
- RPL7 (ribosomal protein L7)
- RPL36 (ribosomal protein L36)
- EGR1 (early growth response 1)
- RPL17-C18orf32 (RPL17-C18orf32 readthrough)
- RPS4X (ribosomal protein S4 X-linked)
- PRKCE (protein kinase C epsilon)
- RPLP1 (ribosomal protein lateral stalk subunit P1)
- RPL37 (ribosomal protein L37)
- PPP1R15A (protein phosphatase 1 regulatory subunit 15A)
- RPL18 (ribosomal protein L18)
- EEF1D (eukaryotic translation elongation factor 1 delta)
- RPL13A (ribosomal protein L13a)
- FLNA (filamin A)
- ENO2 (enolase 2)
- RPL5 (ribosomal protein L5)
- RPL27 (ribosomal protein L27)
- EEF1G (eukaryotic translation elongation factor 1 gamma)
- HMGA1 (high mobility group AT-hook 1)
- HDAC9 (histone deacetylase 9)
- RPS27 (ribosomal protein S27)
- SLC8A1 (solute carrier family 8 member A1)
- RPL35A (ribosomal protein L35a)
- RPL30 (ribosomal protein L30)
- IRS2 (insulin receptor substrate 2)
- MCL1 (MCL1 apoptosis regulator, BCL2 family member)
- RPS2 (ribosomal protein S2)
- SLC2A3 (solute carrier family 2 member 3)
- ADAM32 (ADAM metallopeptidase domain 32)
- NAP1L1 (nucleosome assembly protein 1 like 1)
- TPM3 (tropomyosin 3)
- UQCRB (ubiquinol-cytochrome c reductase binding protein)
- RPL4 (ribosomal protein L4)
- TPI1 (triosephosphate isomerase 1)
- NACA (nascent polypeptide associated complex subunit alpha)
- MYO10 (myosin X)
- MGAT5 (alpha-1,6-mannosylglycoprotein 6-beta-N-acetylglucosaminyltransferase)
- PCBP2 (poly(rC) binding protein 2)
- LIMA1 (LIM domain and actin binding 1)
- MARCHF4 (membrane associated ring-CH-type finger 4)
- RPS14 (ribosomal protein S14)
- RPS13 (ribosomal protein S13)
- YBX1 (Y-box binding protein 1)
- HIVEP2 (HIVEP zinc finger 2)
- B2M (beta-2-microglobulin)
- LIMCH1 (LIM and calponin homology domains 1)
- SHANK1 (SH3 and multiple ankyrin repeat domains 1)
- TEAD1 (TEA domain transcription factor 1)
- RPL19 (ribosomal protein L19)
- SRRM2 (serine/arginine repetitive matrix 2)
- MSN (moesin)
- SLC2A1 (solute carrier family 2 member 1)
- PBX3 (PBX homeobox 3)
- PKM (pyruvate kinase M1/2)
- RPS27A (ribosomal protein S27a)
- HNRNPA2B1 (heterogeneous nuclear ribonucleoprotein A2/B1)
- ZCCHC7 (zinc finger CCHC-type containing 7)
- RPS15A (ribosomal protein S15a)
- RPS25 (ribosomal protein S25)
- EIF5B (eukaryotic translation initiation factor 5B)
- P4HB (prolyl 4-hydroxylase subunit beta)
- JUN (Jun proto-oncogene, AP-1 transcription factor subunit)
- CDH13 (cadherin 13)
- SMAP1 (small ArfGAP 1)
- PSMA7 (proteasome 20S subunit alpha 7)
- CTIF (cap binding complex dependent translation initiation factor)
- SUPT3H (SPT3 homolog, SAGA and STAGA complex component)
- SON (SON DNA and RNA binding protein)
- COX4I1 (cytochrome c oxidase subunit 4I1)
- BNIP3L (BCL2 interacting protein 3 like)
- VIM (vimentin)
- PHACTR1 (phosphatase and actin regulator 1)
- HSP90AB1 (heat shock protein 90 alpha family class B member 1)
- CTBP2 (C-terminal binding protein 2)
- INTS6 (integrator complex subunit 6)
- DNAJA1 (DnaJ heat shock protein family (Hsp40) member A1)

Decreased expression (100):
- GAPDH (glyceraldehyde-3-phosphate dehydrogenase)
- MMP12 (matrix metallopeptidase 12)
- VCL (vinculin)
- PLEKHA5 (pleckstrin homology domain containing A5)
- AHNAK (AHNAK nucleoprotein)
- FNDC3B (fibronectin type III domain containing 3B)
- SMURF2 (SMAD specific E3 ubiquitin protein ligase 2)
- CD44 (CD44 molecule (IN blood group))
- CTSB (cathepsin B)
- RTN4 (reticulon 4)
- CDK17 (cyclin dependent kinase 17)
- ACTG1 (actin gamma 1)
- FRMD6 (FERM domain containing 6)
- KLF7 (KLF transcription factor 7)
- PABPC1 (poly(A) binding protein cytoplasmic 1)
- YWHAZ (tyrosine 3-monooxygenase/tryptophan 5-monooxygenase activation protein zeta)
- MAP4K4 (mitogen-activated protein kinase kinase kinase kinase 4)
- ELL2 (elongation factor for RNA polymerase II 2)
- ITGB1 (integrin subunit beta 1)
- GPC6 (glypican 6)
- NAMPT (nicotinamide phosphoribosyltransferase)
- JMJD1C (jumonji domain containing 1C)
- ALCAM (activated leukocyte cell adhesion molecule)
- ADAM19 (ADAM metallopeptidase domain 19)
- RAD21 (RAD21 cohesin complex component)
- PTCHD4 (patched domain containing 4)
- ZFAND3 (zinc finger AN1-type containing 3)
- LIMS1 (LIM zinc finger domain containing 1)
- FN1 (fibronectin 1)
- ACTR2 (actin related protein 2)
- TNNC1 (troponin C1, slow skeletal and cardiac type)
- DST (dystonin)
- ANXA2 (annexin A2)
- ENKUR (enkurin, TRPC channel interacting protein)
- PDE4D (phosphodiesterase 4D)
- UBR5 (ubiquitin protein ligase E3 component n-recognin 5)
- RAI14 (retinoic acid induced 14)
- DPYD (dihydropyrimidine dehydrogenase)
- EPB41L2 (erythrocyte membrane protein band 4.1 like 2)
- BMPR2 (bone morphogenetic protein receptor type 2)
- CAVIN1 (caveolae associated protein 1)
- KYNU (kynureninase)
- ANKRD28 (ankyrin repeat domain 28)
- RBMS1 (RNA binding motif single stranded interacting protein 1)
- MAML2 (mastermind like transcriptional coactivator 2)
- TXNRD1 (thioredoxin reductase 1)
- SMAD3 (SMAD family member 3)
- OSMR (oncostatin M receptor)
- RBM39 (RNA binding motif protein 39)
- UGCG (UDP-glucose ceramide glucosyltransferase)
- BMAL2 (basic helix-loop-helix ARNT like 2)
- ERRFI1 (ERBB receptor feedback inhibitor 1)
- SBF2 (SET binding factor 2)
- MED13L (mediator complex subunit 13L)
- KPNB1 (karyopherin subunit beta 1)
- ERBIN (erbb2 interacting protein)
- NEDD4L (NEDD4 like E3 ubiquitin protein ligase)
- KDM3A (lysine demethylase 3A)
- NF1 (neurofibromin 1)
- PLCB1 (phospholipase C beta 1)
- NRP2 (neuropilin 2)
- APP (amyloid beta precursor protein)
- MAP3K20 (mitogen-activated protein kinase kinase kinase 20)
- TPM4 (tropomyosin 4)
- BRIP1 (BRCA1 interacting DNA helicase 1)
- H1-0 (H1.0 linker histone)
- TMEM123 (transmembrane protein 123)
- ARPC2 (actin related protein 2/3 complex subunit 2)
- IFI16 (interferon gamma inducible protein 16)
- BPTF (bromodomain PHD finger transcription factor)
- SPAG9 (sperm associated antigen 9)
- SASH1 (SAM and SH3 domain containing 1)
- RLF (RLF zinc finger)
- HAS2 (hyaluronan synthase 2)
- OGA (O-GlcNAcase)
- CANX (calnexin)
- TGFBR2 (transforming growth factor beta receptor 2)
- EMP1 (epithelial membrane protein 1)
- ANO6 (anoctamin 6)
- NPC1 (NPC intracellular cholesterol transporter 1)
- FOXP1 (forkhead box P1)
- NTM (neurotrimin)
- MAP1B (microtubule associated protein 1B)
- SRGAP1 (SLIT-ROBO Rho GTPase activating protein 1)
- TAOK1 (TAO kinase 1)
- ANTXR2 (ANTXR cell adhesion molecule 2)
- HSPA5 (heat shock protein family A (Hsp70) member 5)
- CTNNA1 (catenin alpha 1)
- SENP6 (SUMO specific peptidase 6)
- ETV6 (ETS variant transcription factor 6)
- PLOD2 (procollagen-lysine,2-oxoglutarate 5-dioxygenase 2)
- IL6ST (interleukin 6 cytokine family signal transducer)
- LRRFIP1 (LRR binding FLII interacting protein 1)
- PHF3 (PHD finger protein 3)
- PTBP3 (polypyrimidine tract binding protein 3)
- BZW1 (basic leucine zipper and W2 domains 1)
- HP1BP3 (heterochromatin protein 1 binding protein 3)
- CD109 (CD109 molecule)
- AP3B1 (adaptor related protein complex 3 subunit beta 1)
- SEPTIN10 (septin 10)
